Organism: Homo sapiens
Source: DSigDB
Evidence: expression signature from Connectivity Map microarrays

Down in HL60 cells (1):
SLC16A3

Up in MCF7 cells (1):
- ZNF652 (zinc finger protein 652)

Down in PC3 cells (143):
ACACB, AGA, ANGEL2, ANKRA2, ANKRD12, ANOS1, ARHGAP12, ATP6V0A2, B3GNT2, BEX1, BMP2K, CASP9, CCNG2, CENPF, CEP68, CEP76, CINP, COPS8, CPD, CXCL12, DBT, DCAKD, DCTN5, DHRS2, DHX29,
DIDO1, DIP2C, DPY19L2P2, EDEM3, EEA1, EEF1D, EEF1E1, EFEMP1, EGFL8, EIF4EBP2, EIF5B, ELOVL6, EML1, ENO1, ERAP1, ERCC8, ETNK1, EXOC2, FUT4, FZD5, GJA9-MYCBP, GRSF1, HDDC2, HMGCR, HOXA1,
HPGD, HS2ST1, IK, IL33R, IPO9, ISG20, ITPR2, KDM7A, KIAA0485, LOC100996724, LOC100996761, MANEA, MAPK14, MAT2A, MBD5, MCM9, MEF2A, MIA3, MID2, MPPE1, MRPS12, MRPS18A, MSRB2, MTCL2, MYCBP,
NBEA, NCBP3, NCKAP1, NMT2, NRAS, NRF1, NUCKS1, NUDT4, OSGIN2, PCGF2, PDE4DIP, PDK3, PGK1, PHACTR2, PICALM, PKNOX1, PPT2, PSME4, PTER, PTGER4, PTHLH, QKI, RAB2A, RABGAP1, RABGAP1L,
RC3H2, RGL1, RHEB, RNASEH2B, RPAIN, RPL31, SAXO6, SCAMP1, SIDT2, SKI, SLC29A1, SLC35D1, SLC39A9, SMARCA2, SNX16, SNX24, SPART, SPAST, SRPK1, SSX2IP, STYK1, TCF3, TCF4, TFG, TGIF2,
TMCO6, TRAPPC6A, TRMO, TRPC1, TTC17, TWF1, URI1, USP12, UTP18, VCAN, VDAC3, VPS13A, ZBTB10, ZKSCAN4, ZNF112, ZNF200, ZNF264, ZNF696

Up in PC3 cells (196):
ABCB4, ABCC6, ADCY8, AFDN, AFF3, AIM2, AREG, ARHGDIA, AZGP1, BFSP1, BRDT, BTF3P11, BTN3A3, CALR, CAMK1D, CC2D1A, CCKAR, CCL2, CCL5, CD1D, CD300A, CD8A, CDH6, CDK2, CHI3L1,
CKM, CLCN1, CNOT3, CSH2, CSHL1, CXCR2, CYP3A43, CYP4F2, CYP4F3, DMP1, DSPP, DUX1, DUX3, DUX4, DUX4L2, DUX4L3, DUX4L4, DUX4L5, DUX4L6, DUX4L7, DUX4L8, DUX5, E2F2, EBF2, EMILIN1,
FABP7, FAM149A, FGF8, FGFR2, FLT3LG, FRMD4B, GABRA3, GRM8, HAMP, HCN2, HMGA1, HMGB1P17, HOXB8, HPD, HPR, HTR7, ICA1, IGHA1, IGHG1, IGHM, IGHV3-23, IGHV4-31, IL1RN, IL3, IL4,
ITGB3, KCNQ1OT1, KMT2D, KRT8P17, KYNU, LCP2, LECT2, LEP, LILRA5, LILRB4, LILRB5, LIMD1, LIN7A, LOC100505498, LOC100996724, LOC100996761, LOC57399, LOC653513, LOC727983, LPAL2, LZTS1, MAGEB4, MAGI2, MAP1A, MAPK11,
MTMR3, MUC5B, MUC6, MYH3, MYH4, MYH6, MYH7, MYT1L, NCR1, NHERF2, NME8, NRG1, NRP2, OMD, OTOF, PBOV1, PBRM1, PDE3B, PDE4D, PDE4DIP, PDX1, PHLDA1, POLH, POM121L10P, POM121L1P,
POM121L4P, POM121L8P, POM121L9P, PPP1R3A, PRB1, PRB4, PTGER3, PTPRC, RASA3, RBBP4P4, RBPMS, RNASE1, RREB1, S100A8, SBNO2, SCT, SEMA6A, SERINC2, SEZ6L, SGCA, SIGLEC8, SLC11A1, SMR3B, SMURF1, SP100,
SPAG8, SPANXB1, SPANXC, SPANXD, SPATA1, SPATA31A1, SPATA31A3, SPATA31A5, SPATA31A6, SPATA31A7, SPRR1A, SSX1, ST8SIA3, SUPT20H, SVEP1, TACR1, TEF, TEX13A, TFAP2A, THPO, TIMM17A, TJP3, TLN1, TNNT3, TNP1,
TRO, TRPC7, TSPY1, TSPY10, TSPY3, TSPY4, TSPY8, TSR3, TSSK2, TTC12, USH1C, UTP14A, XCL1, XYLB, YWHAE, ZBTB16, ZC3H7B, ZNF407, ZNF460, ZNF81, ZPR1P1

Compound: R-atenolol
